# LRP12

Organism: Homo sapiens
Source: CM4AI KOLF21J CRISPRi Gene Perturbation Atlas, Harmonizome

Up-regulated genes (298):
A3GALT2, ABCB1, ABLIM3, ACO2, ACTA1, ACTR5, ADGRA1, AJM1, AK3, AKR1C2, AMH, ANGPTL8, ANLN, APOA1, APOC4, APOL1, AQP1, AQP6, ARHGAP20, ARMC12, ART1, ASIC4, ATN1, ATP13A5, AXDND1,
BAHCC1, BATF2, BAX, BEST3, BNC1, BTG4, C11orf24, C17orf107, C19orf38, C1orf162, C2CD4A, C6orf52, C9, CABCOCO1, CABP4, CACNA1S, CALCRL, CAMK2B, CAPN14, CAV1, CCL25, CCL5, CCNI2, CCNO, CD68,
CD70, CELF6, CEP72, CFAP107, CFAP300, CFB, CFL1, CGB2, CHAD, CHERP, CHP2, CHRNA5, CISH, CIST1, CLCA2, CLDN19, CLEC19A, CNTN6, COL11A2, COL6A6, COQ10B, COXFA4L2, CPHXL, CSNK2A2IP, CXCL11,
CXCL13, CYP27B1, CYP2C19, CYP4A11, CYSRT1, DCPH1, DDX4, DFFB, DHRS2, DHX30, DNAJB7, DSC1, EBF1, EGFLAM, EMP1, EPO, ERRFI1, EXTL1, F2, F2RL3, FAM177B, FBXW10, FCGBP, FER1L6, FLAD1,
FLII, FMN1, FOXL2NB, FUT3, GEMIN2, GLP1R, GNG8, GPBAR1, GPC6, GPR150, GPR179, GPRC5D, GRIN1, GRIN3B, GSTM5, GUSB, H2BC3, HAUS2, HCLS1, HGD, HPR, HRG, HSPA1L, IGSF22, IL1B,
IQCN, IRAG2, IRX5, ISL1, ITIH2, KASH5, KCNE1, KCNF1, KCNIP3, KCNJ9, KCNK16, KCNK3, KLHL7, KRT80, KRTAP5-11, LBHD1, LCN2, LDB3, LIM2, LMTK2, LOC122526780, LOC124903233, LY6S, LY96, LYZ,
MAB21L1, MAML1, MAP2K3, MATCAP2, MBOAT4, MC1R, MED11, MEIG1, MIA3, MICA, MINAR2, MRPL53, MST1, MTCH2, MXRA5, MYL2, NAF1, NAPSA, NCKAP1L, NDRG1, NDRG4, NEURL1, NEUROD1, NIBAN3, NLRP1,
NLRP13, NOS1AP, NPFF, NPIPB8, NPPA, NT5E, NTS, NTSR1, NXT1, OAZ1, OR2T8, OTOF, PBXIP1, PCDHA3, PCDHA7, PCDHB10, PCDHB14, PCDHGB3, PCDHGB6, PDZD9, PFN4, PI15, PIWIL3, PLB1, PLCD4,
PLEKHG4, PLK5, PNISR, POMGNT2, POPDC2, POTEF, POTEI, PPP1R15A, PRB4, PRDM16, PRELP, PTPN7, PTTG2, QNG1, RAD21L1, RAD51AP2, RASL11A, RASSF6, RBM20, RFC4, RFPL3, RGPD1, RNASE10, RNF121, RNF19A,
RNF39, RSPH4A, RTN4RL1, S1PR5, SCARA5, SCNN1D, SEMA3G, SEMG1, SERPINB11, SESN2, SEZ6L, SHC4, SHD, SHISA3, SIGLEC15, SIRPG, SIRT1, SIX2, SLA2, SLC10A4, SLC15A5, SLC17A3, SLC19A1, SLC24A4, SLC25A45,
SLC28A3, SLC30A10, SLC40A1, SLC52A1, SLC6A18, SPATA32, SPATA45, SV2C, SYNGR4, SYPL1, TACR2, TAMALIN, TDRD9, THBS2, THEM5, TLE7, TMEM117, TMEM150B, TMEM179, TMEM185A, TMEM229A, TMEM276-ZFTRAF1, TMPRSS11D, TMPRSS6, TNFRSF19,
TNK1, TNNC1, TNS2, TOP3A, TPPP, TRAK1, TRIM28, TRIM55, TRPV3, TSSK4, TSSK6, TTC29, TTLL10, UNC13C, UQCRC2, USH1G, VWC2L, XIRP2, ZACN, ZNF22, ZNF554, ZNF581, ZNF835
